Organism: Homo sapiens
Source: Harmonizome dataset Tahoe Therapeutics Tahoe 100M Perturbation Atlas
Set type: drug perturbation
Association: gene-drug perturbation associations by differential expression of gene following drug perturbation
Measurement: gene expression by RNA-seq

Increased expression (100):
- SERPINE1 (serpin family E member 1)
- PODXL (podocalyxin like)
- TNIP1 (TNFAIP3 interacting protein 1)
- DCBLD2 (discoidin, CUB and LCCL domain containing 2)
- MYH9 (myosin heavy chain 9)
- SPARC (secreted protein acidic and cysteine rich)
- KCNMA1 (potassium calcium-activated channel subfamily M alpha 1)
- AKAP12 (A-kinase anchoring protein 12)
- IGFBP3 (insulin like growth factor binding protein 3)
- COL1A2 (collagen type I alpha 2 chain)
- FBN1 (fibrillin 1)
- FLNB (filamin B)
- BHLHE40 (basic helix-loop-helix family member e40)
- SRRM2 (serine/arginine repetitive matrix 2)
- EEF2 (eukaryotic translation elongation factor 2)
- NCOR2 (nuclear receptor corepressor 2)
- SEPTIN9 (septin 9)
- NFE2L1 (NFE2 like bZIP transcription factor 1)
- NFKBIZ (NFKB inhibitor zeta)
- APP (amyloid beta precursor protein)
- C1D (C1D nuclear receptor corepressor)
- PLAT (plasminogen activator, tissue type)
- PSD3 (pleckstrin and Sec7 domain containing 3)
- B2M (beta-2-microglobulin)
- NAV1 (neuron navigator 1)
- ATP13A3 (ATPase 13A3)
- MSN (moesin)
- MT2A (metallothionein 2A)
- HLA-B (major histocompatibility complex, class I, B)
- STEAP3 (STEAP3 metalloreductase)
- PLEC (plectin)
- OPTN (optineurin)
- FTH1 (ferritin heavy chain 1)
- LOXL2 (lysyl oxidase like 2)
- DBN1 (drebrin 1)
- VEGFA (vascular endothelial growth factor A)
- FLNA (filamin A)
- SLC22A23 (solute carrier family 22 member 23)
- AFDN (afadin, adherens junction formation factor)
- SLC6A6 (solute carrier family 6 member 6)
- NUMA1 (nuclear mitotic apparatus protein 1)
- DPYSL3 (dihydropyrimidinase like 3)
- KLF7 (KLF transcription factor 7)
- NONO (non-POU domain containing octamer binding)
- GPC6 (glypican 6)
- NHS (NHS actin remodeling regulator)
- SPTBN1 (spectrin beta, non-erythrocytic 1)
- UAP1 (UDP-N-acetylglucosamine pyrophosphorylase 1)
- ABCA1 (ATP binding cassette subfamily A member 1)
- LENG8 (leukocyte receptor cluster member 8)
- TRIO (trio Rho guanine nucleotide exchange factor)
- TMSB4X (thymosin beta 4 X-linked)
- STC1 (stanniocalcin 1)
- MINK1 (misshapen like kinase 1)
- SFTPA2 (surfactant protein A2)
- LOC112694756 (uncharaterized LOC112694756)
- NAV2 (neuron navigator 2)
- PLXNA3 (plexin A3)
- TPM3 (tropomyosin 3)
- HLA-A (major histocompatibility complex, class I, A)
- RPL3 (ribosomal protein L3)
- YEATS2 (YEATS domain containing 2)
- COL7A1 (collagen type VII alpha 1 chain)
- CNOT12 (CCR4-NOT transcription complex subunit 12)
- CNBP (CCHC-type zinc finger nucleic acid binding protein)
- SUPT6H (SPT6 homolog, histone chaperone and transcription elongation factor)
- HUWE1 (HECT, UBA and WWE domain containing E3 ubiquitin protein ligase 1)
- IGFN1 (immunoglobulin like and fibronectin type III domain containing 1)
- IQSEC1 (IQ motif and Sec7 domain ArfGEF 1)
- MIDEAS (mitotic deacetylase associated SANT domain protein)
- HRNR (hornerin)
- SP3 (Sp3 transcription factor)
- TMOD1 (tropomodulin 1)
- SPTAN1 (spectrin alpha, non-erythrocytic 1)
- SOD2 (superoxide dismutase 2)
- ARGLU1 (arginine and glutamate rich 1)
- YWHAG (tyrosine 3-monooxygenase/tryptophan 5-monooxygenase activation protein gamma)
- CD59 (CD59 molecule (CD59 blood group))
- EIF4H (eukaryotic translation initiation factor 4H)
- ELL2 (elongation factor for RNA polymerase II 2)
- ADAM17 (ADAM metallopeptidase domain 17)
- MPRIP (myosin phosphatase Rho interacting protein)
- PFKP (phosphofructokinase, platelet)
- HIVEP2 (HIVEP zinc finger 2)
- GOLGA2 (golgin A2)
- YWHAQ (tyrosine 3-monooxygenase/tryptophan 5-monooxygenase activation protein theta)
- DLG1 (discs large MAGUK scaffold protein 1)
- SETD5 (SET domain containing 5)
- FOSL1 (FOS like 1, AP-1 transcription factor subunit)
- PIEZO1 (piezo type mechanosensitive ion channel component 1 (Er blood group))
- PHLDA1 (pleckstrin homology like domain family A member 1)
- TTC7A (tetratricopeptide repeat domain 7A)
- CEP250 (centrosomal protein 250)
- COPG1 (coat protein complex I subunit gamma 1)
- TNFAIP2 (TNF alpha induced protein 2)
- MTSS1 (MTSS I-BAR domain containing 1)
- HNRNPA2B1 (heterogeneous nuclear ribonucleoprotein A2/B1)
- PPP1R18 (protein phosphatase 1 regulatory subunit 18)
- FNDC3B (fibronectin type III domain containing 3B)
- HNRNPA1 (heterogeneous nuclear ribonucleoprotein A1)

Decreased expression (100):
- GAPDH (glyceraldehyde-3-phosphate dehydrogenase)
- HSPA5 (heat shock protein family A (Hsp70) member 5)
- AHNAK (AHNAK nucleoprotein)
- ADAMTS6 (ADAM metallopeptidase with thrombospondin type 1 motif 6)
- VIM (vimentin)
- S100A10 (S100 calcium binding protein A10)
- CDH13 (cadherin 13)
- LOX (lysyl oxidase)
- ABI3BP (ABI family member 3 binding protein)
- CANX (calnexin)
- SAMD9 (sterile alpha motif domain containing 9)
- FN1 (fibronectin 1)
- HSP90B1 (heat shock protein 90 beta family member 1)
- KCNQ5 (potassium voltage-gated channel subfamily Q member 5)
- RIGI (RNA sensor RIG-I)
- MAP1B (microtubule associated protein 1B)
- CSTB (cystatin B)
- IFIT2 (interferon induced protein with tetratricopeptide repeats 2)
- CCND1 (cyclin D1)
- ZC3HAV1 (zinc finger CCCH-type containing, antiviral 1)
- RSAD2 (radical S-adenosyl methionine domain containing 2)
- ABL2 (ABL proto-oncogene 2, non-receptor tyrosine kinase)
- SP100 (SP100 nuclear body protein)
- IFIT3 (interferon induced protein with tetratricopeptide repeats 3)
- CACNA2D3 (calcium voltage-gated channel auxiliary subunit alpha2delta 3)
- FSTL1 (follistatin like 1)
- HS3ST3A1 (heparan sulfate-glucosamine 3-sulfotransferase 3A1)
- ASPH (aspartate beta-hydroxylase)
- IFI16 (interferon gamma inducible protein 16)
- GBE1 (1,4-alpha-glucan branching enzyme 1)
- THBS2 (thrombospondin 2)
- TPT1 (tumor protein, translationally-controlled 1)
- NUCKS1 (nuclear casein kinase and cyclin dependent kinase substrate 1)
- SCD (stearoyl-CoA desaturase)
- SLC38A1 (solute carrier family 38 member 1)
- PARP14 (poly(ADP-ribose) polymerase family member 14)
- SLC39A11 (solute carrier family 39 member 11)
- TAX1BP1 (Tax1 binding protein 1)
- PRSS23 (serine protease 23)
- UBC (ubiquitin C)
- IL7R (interleukin 7 receptor)
- ALCAM (activated leukocyte cell adhesion molecule)
- DCLK2 (doublecortin like kinase 2)
- IARS1 (isoleucyl-tRNA synthetase 1)
- SORBS2 (sorbin and SH3 domain containing 2)
- ANXA2 (annexin A2)
- COL3A1 (collagen type III alpha 1 chain)
- FNDC3A (fibronectin type III domain containing 3A)
- LMNA (lamin A/C)
- SEPTIN7 (septin 7)
- MBNL1 (muscleblind like splicing regulator 1)
- IFIH1 (interferon induced with helicase C domain 1)
- RAB1A (RAB1A, member RAS oncogene family)
- PTPN14 (protein tyrosine phosphatase non-receptor type 14)
- PDIA3 (protein disulfide isomerase family A member 3)
- IRF2BP2 (interferon regulatory factor 2 binding protein 2)
- LRRC17 (leucine rich repeat containing 17)
- RABGEF1 (RAB guanine nucleotide exchange factor 1)
- RBMS3 (RNA binding motif single stranded interacting protein 3)
- SH3KBP1 (SH3 domain containing kinase binding protein 1)
- ARID4B (AT-rich interaction domain 4B)
- RASAL2 (RAS protein activator like 2)
- EFNA5 (ephrin A5)
- CD99 (CD99 molecule (Xg blood group))
- RPS6KC1 (ribosomal protein S6 kinase C1)
- RAB7A (RAB7A, member RAS oncogene family)
- ZSWIM6 (zinc finger SWIM-type containing 6)
- FLT1 (fms related receptor tyrosine kinase 1)
- GNB4 (G protein subunit beta 4)
- MARCKS (myristoylated alanine rich protein kinase C substrate)
- RPS6KA2 (ribosomal protein S6 kinase A2)
- ITGA2 (integrin subunit alpha 2)
- EGFR (epidermal growth factor receptor)
- CDK13 (cyclin dependent kinase 13)
- CYTH3 (cytohesin 3)
- BRIP1 (BRCA1 interacting DNA helicase 1)
- TAOK1 (TAO kinase 1)
- PCDH7 (protocadherin 7)
- MACF1 (microtubule actin crosslinking factor 1)
- WSB1 (WD repeat and SOCS box containing 1)
- CUX1 (cut like homeobox 1)
- P4HB (prolyl 4-hydroxylase subunit beta)
- ERO1A (endoplasmic reticulum oxidoreductase 1 alpha)
- SQSTM1 (sequestosome 1)
- HSP90AA1 (heat shock protein 90 alpha family class A member 1)
- ADARB1 (adenosine deaminase RNA specific B1)
- RPS15 (ribosomal protein S15)
- SEC31A (SEC31 homolog A, COPII component)
- MAP4 (microtubule associated protein 4)
- HSPB1 (heat shock protein family B (small) member 1)
- NDRG1 (N-myc downstream regulated 1)
- SAMD9L (sterile alpha motif domain containing 9 like)
- SEMA5A (semaphorin 5A)
- OAS2 (2'-5'-oligoadenylate synthetase 2)
- OASL (2'-5'-oligoadenylate synthetase like)
- EXT1 (exostosin glycosyltransferase 1)
- SLCO1B3-SLCO1B7 (SLCO1B3-SLCO1B7 readthrough)
- FMN2 (formin 2)
- RRBP1 (ribosome binding protein 1)
- JMJD1C (jumonji domain containing 1C)

Gene set: Fumaric acid_A-172
Fumaric acid perturbation in A-172 cell line (Tahoe Therapeutics)
